Organism: Homo sapiens
Source: Harmonizome dataset LINCS L1000 CMAP CRISPR Knockout Consensus Signatures
Set type: gene perturbation
Association: gene-gene associations by differential expression of gene A following perturbation of gene B
Measurement: gene expression by L1000 assay

Increased expression (248):
CTSZ, SIRT3, IGFBP5, ALDH1A1, CPA3, CTNNAL1, HOXC6, CD163, MT1M, GLUL, PDGFC, TYMS, ZBTB16, LEPR, SAP30, GRIA2, TFF3, CCP110, PCNA, BTF3P11, PHACTR2, KRT19, TPD52L1, H1-0, MET,
SERPINA1, MAGEA3, RASA4, PTCH1, MFAP5, F13A1, EPS8, HMGB1, IGFBP2, MAPKAPK5, MT1E, MFHAS1, C1QB, EPCAM, KMT5B, TPSAB1, DYNLL1, AKR1C3, DDAH1, CSGALNACT1, XYLT1, FNDC3B, MT1H, APLP2, NNMT,
ACSL1, CPD, KRT18, GPI, CYP2B6, PLCB4, ZBTB18, EPHX1, H2AX, CST3, SORBS2, SLC24A3, EREG, TGOLN2, BRD2, VSIG4, MGP, COMP, NEK2, LMO3, MS4A3, DNAJA3, ZCCHC14, FUCA1, DLX5,
PPARG, TBL1X, TRIM28, ERG, CBX6, ELANE, SLC37A4, PLPP3, SAC3D1, SCAMP1, THYN1, TSPAN5, EIF5B, MT1F, LRIG1, ABCB6, BTBD3, GRK5, TNC, HOXA10, KRAS, PURA, EIF4G1, MSANTD2, CUX1,
ALOX5, SLC26A2, NKX2-1, DOCK9, SMAD7, LRP8, ARID1A, AVL9, NCOA6, CCL18, GAB2, ING3, FKBP5, TIMP1, GATA2, ESR1, PPFIA1, DEPTOR, KMT2A, SLC1A3, WASF1, SLC35D1, SPIN1, MT1X, CEP55,
NDC80, MAN2A1, CD38, MRTFB, MYH11, MAMLD1, AREG, PTGIS, SFTPB, TNS3, NPM3, DCPH1, SEC61G, DNMT1, DPY19L2P2, SORL1, MT1HL1, ADAM9, REV1, ABAT, TPBG, CSRP3, LSM5, NUP58, SCN3A,
PTPN2, ST18, DLG1, SCGN, RAP2A, STAG2, PLIN2, LRP5, PKP4, RNF6, CNOT7, ARMC1, NT5E, POLR2A, SLC30A1, CKS2, AKR1C1, GCNT1, ITGBL1, ARL4A, SIK3, HYOU1, ICMT, CAMKK2, AQP1,
HDAC4, ZBTB38, CP, SSX1, MAGEA12, INSR, RBPMS, CIT, CCT6A, SFTPA2, ASXL2, PIK3R1, JADE1, CBX5, RABEP2, SUV39H1, SDC2, LPIN2, CITED2, HMGCS2, MSL2, CADM1, TRPS1, MAEA, ZNF281,
MT2A, PCP4, TSPAN7, C4BPA, CRTC3, NDNF, MYBL1, EGR1, DDX10, BEX1, KIF14, FUT9, FOXO3, PLAAT1, LEPROT, HNRNPA2B1, RBBP8, ALB, KCTD14, PAN2, ADRB2, FOXE1, ASCL1, POLR2D, ID1,
KRT7, MAN1A1, SMC2, SMARCC2, ID2, CEP170, RSRC2, UPF3A, FNDC3A, NKX3-1, MS4A4A, SLIT2, SEC14L1, NBPF10, SLBP, NFASC, MAD2L1, ACAD8, PDE8B, AGR2, FCER1G, DIXDC1, MBTPS1

Decreased expression (250):
S100A7, NVL, TUBB2A, AQP3, IFI27, CALML5, COG7, BPHL, BAMBI, GJA1, KRT14, STK10, SERPINB2, PI3, PLAT, COL4A5, FCGBP, F2RL1, TUBB2B, ATF3, IFIT1, CCL5, SUPV3L1, S100A2, TUBA1A,
HSPA2, COL5A2, COCH, PEG10, CSTA, KRT5, CXCL14, RPS4Y1, OXA1L, DDIT4, ALDH1A3, CALML3, FABP7, MBOAT7, GPM6B, FGFR1, SDC1, NPIPB3, MX1, CDKN1A, DEGS1, LCN2, SRGN, LORICRIN, TMEM45A,
KRT17, MSMO1, HOPX, HSPA6, LYPD3, IL1RN, KLK7, HMGCS1, CD36, LXN, IFI6, SLC6A8, LGALS3BP, CRELD2, DSG1, SERPINB4, FSCN1, JCHAIN, AHNAK2, THBS2, SERPINA3, ALDH5A1, S100A14, LGALS2, COL3A1,
ISG15, ECM1, KRT1, KRT81, SERPINB3, PACSIN2, OCRL, AMDHD2, NEFH, ACTG2, PBX3, FABP4, LY6D, DNAJC12, PLA2G2A, SNCA, ZNF185, VNN1, DIPK1A, BCHE, IGF2BP3, GAL, HPRT1, TRIM29, USP18,
CETN2, LRRC17, RARRES1, TPM2, MICAL1, LY6G6C, TARBP1, BID, CDSN, NES, EPHB2, MMP10, ADGRG6, FXYD3, FMO1, SPARC, SERPINB6, KLK5, PDLIM3, PPP1R3C, PDZK1IP1, OAS1, MMP11, IFI44, MEIS1,
THBS1, TNFRSF11A, RNF167, TYR, RTN2, PECR, ACTA2, MAP2K6, MME, CRABP2, WLS, CTSK, SRPX, ZEB1, MX2, IVL, CCL20, PALLD, YBX3, PCSK1N, CSRP2, SEMA3B, ELOVL4, TCTA, GRB7,
BBOX1, TYRP1, FN1, BEX4, MIA, TGM1, ADAM8, COPA, MEN1, AQP9, HSD11B2, NR4A3, CD52, ASS1, HOXB2, KCTD12, COL9A3, PON3, CNPY3, GPX1, ACSF2, DENND2B, PMEL, KRT13, ZFP36,
SCUBE2, CROT, KLK8, PDGFD, DAXX, MPHOSPH8, WDR26, LCP1, HTRA1, XPNPEP1, EEF1A2, SPINK2, EZR, CALD1, CIB2, LGALS9, ADRA2A, NSG1, LYPD1, NQO2, HSPB1, DEFB1, MCAM, INAVA, SYNPO,
BET1, CXCL1, C1orf54, ACVR2A, SLC4A4, MSMB, CST6, CAPN3, JPT1, IFI44L, ABCA5, EPYC, LGALS1, TBX2, GDI2, HOMER2, ID3, MDK, H1-2, SERPINF1, FLNC, LOXL2, CA12, HLA-DPA1, SLURP1,
HLA-DRA, CDH1, NPEPL1, DCHS1, NDUFA9, LIF, SOX10, ROBO1, GRWD1, DSC1, ABLIM1, SNHG32, OLFML2A, SPRY4, PSMB5, IDI1, WWTR1, PRPF4, MXI1, RPP40, CD83, BASP1, FGFR4, IRF9, POSTN

Gene set: PCYT1B
phosphate cytidylyltransferase 1, choline, beta. The protein encoded by this gene belongs to the cytidylyltransferase family. It is involved in the regulation of phosphatidylcholine biosynthesis. Several alternatively spliced transcript variants encoding different isoforms have been found for this gene. [provided by RefSeq, Sep 2009] (NCBI Entrez Gene Database, 9468)
Link: https://ncbi.nlm.nih.gov/gene/9468
